CENPT
Homo sapiens, CM4AI KOLF21J CRISPRi Gene Perturbation Atlas, Harmonizome

Up-regulated genes (227):
ABCF3, ABHD12, ADAM10, ADAM7, ADAMTS4, ADGRF5, ADGRG3, ADTRP, AGAP2, AGAP6, AGTRAP, ALDH8A1, ALG2, ALOX15, ALOXE3, AMELX, ANKRD30A, ANKRD53, ANKRD66, ANXA1, APOBEC3A, ARHGEF15, ARSH, ARSK, ASB9,
B3GNT3, BCAS1, BCL2L15, BLNK, C1orf141, C6, CASP5, CCDC134, CCDC158, CCDC69, CCL27, CD27, CD5, CD96, CDC7, CFAP206, CHRFAM7A, CHRM1, CHRNA6, CIB3, CLEC4C, CLEC4G, CMKLR1, CNDP1, CNTF,
COL19A1, COL20A1, CRB1, CTAGE9, CTNS, CYBB, CYLC1, CYP24A1, CYP2C8, DEPP1, DEUP1, DLL3, DNAJC14, DUSP18, DUSP8, EIF2S3, ELFN2, ENPP5, EVA1C, FABP12, FAIM2, FAM153A, FCGR3B, FFAR4, FGF9,
FKRP, FNIP2, FOXA2, FOXD1, FUT3, FZD6, GABRA6, GAGE2A, GARIN6, GLOD5, GLTPD2, GOLGA6D, GPR4, GPR75, GRP, GRXCR2, GUCA1B, HAPLN2, HAS1, HAVCR1, HHAT, HK3, HNF1B, HPGDS, HPN,
HSPB6, HTR6, IL2RA, IL2RB, IL7R, ILDR2, IMPG2, INSYN1, IRAK2, IREB2, ISLR2, ITGAM, JCHAIN, KCNA5, KCNT2, KHDC1, KLF6, KMT5C, KYNU, LCN12, LDHC, LDLRAD2, LHX8, LRWD1, MAJIN,
MAML2, MCHR1, METTL16, MILR1, MKRN2OS, MMP12, MPP4, MRLN, MS4A13, MS4A15, MTBP, MUC22, NAPB, NECTIN4, NOTCH2NLB, NOX1, NPPA, NR1H4, NTRK2, NWD2, OASL, ODF4, OR10A6, OR13A1, OR52E5,
OR7D2, OXER1, PCDHA4, PDIA2, PGAM4, PIGBOS1, PIGZ, PLA2G2A, PLB1, PLTP, PNMA8A, PRELP, PRKAG3, PROX2, PSPN, PTGER2, PURB, PVR, PXT1, QRFPR, R3HCC1L, RAC2, RAD9B, RGPD3, RHAG,
RPEL1, RPL23A, RPS12, RTP3, S100A14, S100A2, SAA4, SCEL, SCNN1B, SDHC, SELPLG, SFXN3, SH2D6, SHOX, SIM2, SIRPB2, SLC18A1, SLC23A3, SLC36A3, SLC39A12, SLCO2B1, SVIP, TAF6, TBC1D26, TBX10,
TCAF2, THBD, THSD8, TMEM165, TMEM176B, TMEM204, TMEM40, TMF1, TMIGD2, TRIM67, TSPAN1, TSSK4, TTLL8, TUBA4B, TYROBP, UBE2G1, UBXN10, UNC45B, UROC1, USP32, VCF2, VWF, XCL1, ZBTB7B, ZNF205,
ZNF582, ZNF829
